Organism: Homo sapiens
Source: Harmonizome dataset LINCS L1000 CMAP CRISPR Knockout Consensus Signatures
Set type: gene perturbation
Association: gene-gene associations by differential expression of gene A following perturbation of gene B
Measurement: gene expression by L1000 assay

Increased expression (250):
GNAS, ARID4A, C7, NES, CHEK2, NID1, MSX1, RGS5, PTCH1, NRN1, EGR2, NR2F1, PUF60, REEP1, EDNRB, GPM6A, GPM6B, MPPED2, ALDH1A2, SLIT2, FOXF1, GRIA2, EGR3, PRDX2, TMEM176B,
RET, PCSK1, SCGB1D2, SCGB2A1, NPY1R, ADH1B, A2M, HEY1, ABCA8, CFI, SYBU, FBLN5, TSPAN8, LUM, OGN, EEF1A2, ASS1, PLAT, SERPINA5, IL17RB, MSLN, CD93, FABP7, PDZK1, TPBG,
TAC1, PDLIM3, MUC16, COL14A1, MGP, COL3A1, BEX3, DACH1, PDIA3, CDH5, PAPSS2, DCHS1, TOX, COL9A3, SOBP, SOX11, CLIC5, U2AF1, BDH2, FNBP1, ANO1, FRZB, CH25H, DNAJC12, MEN1,
RGS1, OLFM1, MATN2, HGF, EGR1, ZDHHC6, BCHE, SPON1, APOLD1, SPRY4, NHS, COL6A1, CD99, CHGB, PDGFRA, PPP2R2B, MFAP4, MXRA5, ITPRID2, FABP1, ITM2A, TMEM100, ADAMTSL3, MOXD1, ATF4,
MBD1, CXCL14, RAPGEF5, SRPX, ADH1C, CPS1, OPHN1, LIMCH1, TFPI, GFRA1, GRB14, ABAT, ADGRF5, TCIM, GPC3, EPHB2, LMO2, ANXA6, PDLIM2, AMDHD2, LECT2, MEOX2, LRIG1, RASSF2, TMEM255A,
IFI27, GGH, LAMP5, MTUS1, UGT2B4, AQP3, HEY2, RNF167, JAM3, LGR5, ANOS1, SOX17, SEZ6L2, FXYD6, CCL4, TMSB15A, SPARCL1, RETREG1, LRRC17, LAMA2, DZIP1, NELL2, TLR4, ISLR, SCNN1A,
IFI44L, GANAB, SCD5, PMP2, NFASC, FGF9, GRAMD1C, CX3CL1, ESR1, LDB2, EMP2, OLFML3, LGALS3BP, USP7, H1-0, DOK5, CDH2, TRPA1, SLC39A8, S100B, ADGRG2, EDN3, SAMSN1, IFIT1, PLP1,
STK10, MGLL, RELN, ISL1, SLC27A6, ASPN, CCT5, MCAM, ENPEP, STMN2, UGT2B28, TNIP1, CRABP2, CAMTA1, IL6ST, CYP3A4, TMEM176A, RTN2, PEG3, DKK2, ALDH1A3, KHDRBS3, PAH, DEPDC1, ETS1,
CBFB, UGT2B17, CARHSP1, KARS1, ANK2, ZNF302, IGF1, TUBB2B, PLSCR4, NLGN4X, ABCB1, TMEFF1, NDN, PDZRN3, AGT, RAD23A, PALLD, AGTR1, CTH, TSPAN13, ANP32B, LAMA4, AFM, PSD3, TMOD1,
IFITM3, MSL1, ATP1A2, ZFPM2, GUCY1A1, ANXA5, OLFM4, TSPAN7, MAOB, NFIB, SCGB2A2, INSM1, SULT2A1, CMTM6, NR2F2, ENPP4, DDX11, KLF9, DMAC2L, BST2, ASAP1, SCRG1, EPAS1, SPARC, ARHGDIB

Decreased expression (248):
S100A8, S100A9, CYP1B1, CSTA, PIP, ZNF395, TUFT1, TIMM22, BASP1, CA12, LBH, TXNDC9, CEACAM6, SIK1, ANO10, GAPDH, BIK, IPO13, AKR1C3, LCN2, FST, CITED2, TSPO, APOD, PLOD2,
PERP, GPX2, JAG1, CXCL9, PRKAR2B, ADAM9, NUPR1, CAV2, SEMA3C, CAPG, GJA1, PYCARD, SOD2, MYB, FTH1, LYZ, S100A7, TXNIP, LTF, PPP1R3C, HK2, KRT14, H1-2, CD38, GSTP1,
COQ8A, CXCL13, HIC2, CIAO3, SOCS1, AKR1C1, TRIM29, GPNMB, CD9, TRIM22, GLUL, IRAG2, IKBKE, SLC6A8, ADM, NTS, GALNT10, ID1, EXOSC4, MICAL2, FXYD3, HDAC9, PTK2B, PRKCI, SPOCK1,
PRDX4, SLC15A2, CD48, BTG1, UPK1B, MSMB, NQO1, PLAU, REXO2, AKR1C2, RALB, ANXA1, SLC35D1, KCNJ15, MZB1, KRT17, TUBB2A, RTN3, TPSAB1, XIC, VTCN1, HBD, MTCL1, MRPS12, TCL1A,
SCD, PDZK1IP1, BSG, FUCA1, SYNGR3, BPIFA1, DSE, CDK14, CRIM1, BTK, KRT6A, PRPF4, CDH3, MT1X, TNFAIP8, EMP3, KRT7, GPC1, P3H2, COMT, TGFA, MMP9, SMS, PLAAT4, GPRC5A,
GLS, DHDDS, POU2AF1, CREB3L2, MZT2A, AKR1B1, NOTCH2NLA, NPM3, NFE2, ABCC4, GSAP, LGALS2, GCNT3, ANXA4, SMYD3, RAB3B, HOMER3, TP63, CD2AP, GLA, DLX5, CRYM, MAD1L1, IDO1, POLG2,
AMIGO2, STK39, RANBP1, UCHL1, GUCY2C, PHB1, KRT5, OPN3, RND3, STEAP3, ALDH1A1, CAV1, PLK2, BCL11A, EPHB6, CLCA2, NDRG1, H2BC5, RAB11FIP1, ZBTB18, CPSF4, BCL2L1, PIP5K1B, BTF3P11, MAOA,
TNFRSF12A, DNMT3A, GALNT3, FSD1, AIM2, TPST2, ALOX5, HBQ1, PLEKHB2, PUDP, BSPRY, GALNT1, S100A2, TDRD12, HDDC2, SERPINB3, HPGD, MPP1, HLA-DOB, S100A11, DEFA4, PTRH2, GALNT7, ARHGEF18, S100A6,
AKR1B10, FXYD2, DEF8, MRTFB, KDM6A, FAM117A, CKS2, AZU1, NPC2, TCL1B, MCUB, S100A12, OFD1, EOLA1, PKP4, CST7, EOGT, SCPEP1, CLIC3, ALAS2, ENC1, AGFG1, PIK3CB, PRTN3, TMEM158,
MYCN, SLC31A2, PROS1, SPRR1B, GAS6, MED13, CYP51A1, MS4A1, DPM3, TWF1, H2AC25, LIPE, NBAS, VEGFC, KAT2B, HS2ST1, MBOAT2, ATP8B4, CD19, CAMKK2, ANKRD36, CYB5R1, APOL1

Gene list: SP110
SP110 nuclear body protein. The nuclear body is a multiprotein complex that may have a role in the regulation of gene transcription. This gene is a member of the SP100/SP140 family of nuclear body proteins and encodes a leukocyte-specific nuclear body component. The protein can function as an activator of gene transcription and may serve as a nuclear hormone receptor coactivator. In addition, it has been suggested that the protein may play a role in ribosome biogenesis and in the induction of myeloid cell differentiation. Alternative splicing has been observed for this gene and three transcript variants, encoding distinct isoforms, have been identified. [provided by RefSeq, Jul 2008] (NCBI Entrez Gene Database, 3431)
Link: https://ncbi.nlm.nih.gov/gene/3431
